Gene list: CRCGN016_MCF10A.TP53.M_24H:I13
Species: Homo sapiens
Database: Harmonizome dataset Carcinogenome Chemical Perturbation Carcinogenicity Signatures
Description: triphenyl phosphate 99.3 um perturbation at 24 h in MCF10A.TP53.M (Carcinogenome)
Set type: small molecule perturbation
Association: gene-small molecule perturbation associations by differential expression of gene following small molecule perturbation
Measurement: gene expression by L1000 assay

Increased expression (22):
- ABHD4 (abhydrolase domain containing 4, N-acyl phospholipase B)
- CCP110 (centriolar coiled-coil protein 110)
- MYLK (myosin light chain kinase)
- FKBP14 (FKBP prolyl isomerase 14)
- TLR4 (toll like receptor 4)
- MAMLD1 (mastermind like domain containing 1)
- NUP133 (nucleoporin 133)
- WIF1 (Wnt inhibitory factor 1)
- DAD1 (defender against cell death 1)
- ZNF451 (zinc finger protein 451)
- SATB1 (SATB homeobox 1)
- GPER1 (G protein-coupled estrogen receptor 1)
- ZMIZ1 (zinc finger MIZ-type containing 1)
- ADAT1 (adenosine deaminase tRNA specific 1)
- UGDH (UDP-glucose 6-dehydrogenase)
- GRAMD2B (GRAM domain containing 2B)
- RBM15B (RNA binding motif protein 15B)
- GPATCH1 (G-patch domain containing 1)
- GBP2 (guanylate binding protein 2)
- IGF1R (insulin like growth factor 1 receptor)
- GDE1 (glycerophosphodiester phosphodiesterase 1)
- UCHL3 (ubiquitin C-terminal hydrolase L3)

Decreased expression (39):
TUBB6 PPP2R5E SGK1 MAPK13 GADD45B FPGS HMG20B ANXA2 TCEA2 SLC5A6 PRPF4 DNM1L OAT ADH5 NRIP1 CDK9 BSPRY UBE2W DCK CDC73 TUBB4B KLF6 BIK EZR CREB1
YARS2 GOLT1A MFSD12 FCHSD2 TM7SF3 RNF19A TUBB2A MAP3K13 ST6GALNAC5 NLRP2 G3BP1 RAP1B RBFOX1 RABEPK
